Aminocaproic Acid-2000 mg/kg in Water-Rat-Kidney-5d
Rattus norvegicus, Enrichr library DrugMatrix

Set type: genes differentially expressed in rat or human cells and tissues after a compound
Resource: https://ntp.niehs.nih.gov/drugmatrix/

Up-regulated or higher (350):
Aadat, Abhd17c, Acaa1b, Acaa2, Acadl, Acads, Acat1, Actl6a, Adi1, Adtrp, Akap4, Akr1a1, Alad, Alb, Amacr, Amfr, Anapc11, Anapc2, Anp32a, Apoo, Araf, Arid2, Arl1, Arl6ip5, Arpc1a,
Arpin, Aspa, Atf6b, Atp5f1c, Atp5f1d, Atp5mc1, Atp5mc3, Atp5mf, Atp5po, Atp6v0e2, Atp6v1c1, Bach1, Banf1, Bckdhb, Bdh2, Bex3, Bola3, Brk1, Bsg, Btf3, Btf3l4, C18h18orf32, C5h1orf174, C5h1orf210, Calb1,
Calml4, Camta2, Cbr4, Ccdc12, Cct2, Ccz1, Cd74, Cdc50a, Cdh1, Cdk1, Cdk19, Ces1c, Chd1l, Chd7, Chpt1, Ciao2a, Cib1, Cib2, Clpx, Clta, Cltrn, Cmbl, Commd6, Comt, Cope,
Cotl1, Cox14, Cox19, Cox7a2l, Cox7b, Crb3, Cstb, Cwc27, Cxhxorf38, Cyb5b, Cyp2e1, Dao, Dcph1, Decr1, Defb1, Dhfr, Dnaja2, Dnajc15, Dnajc8, Dph3, Dusp11, Dusp2, Dusp7, Echdc2, Eci3,
Eef1b2, Ehd1, Eif2s1, Eif2s2, Emc10, Enpep, Ephx1, Ephx2, Erlin1, Espn, Etfb, Fahd2a, Fam98c, Fbp1, Fbxo22, Fbxo9, Fbxw5, Fgf9, Fmc1, Fn3k, Fos, Fth1, Fuca1, G0s2, G6pc1,
Galnt11, Gatm, Gbe1, Gc, Gclc, Ggh, Gk, Glod5, Glrx3, Gpx3, Grhpr, Grpel1, Gsta2, Gsta3, Hexa, Hmga2, Hmgb1, Hmgn1, Hrg, Hsd17b10, Hspe1, Hypk, Iah1, Id2, Isca1,
Kcna2, Kdelr1, Khk, Kifc1, Kmt2b, Krcc1, Krt7, Lactb2, Lage3, Lamb1, Lamtor1, Lamtor2, Ldha, Ldhd, LOC302085, LOC685548, Lrp2, Ltap1, Luc7l2, Lypla1, Lyplal1, Lyz2, Mat2b, Mcrip2, Memo1,
Mgat3, Mgmt, Mgst1, Mmp14, Mrpl21, Mrpl27, Mrpl28, Mrpl41, Mrpl43, Mrpl53, Mrpl9, Mrps23, Mrps25, Mrps28, Mrps33, Mrps35, Msrb1, Mtarc2, Mvd, Mycbp2, Nap1l4, Naxd, Naxe, Ncbp1, Ndufa5,
Ndufb8, Ndufs6, Ndufv2, Necap1, Nfib, Nop10, Nrep, Nubp1, Olfml1, Park7, Parp16, Pck1, Pdcd2, Pdcd6ip, Pecr, Pfdn1, Pfdn5, Phpt1, Pi4ka, Plaat3, Pold4, Pop5, Popdc2, Ppp1ca, Ppp1r14a,
Prelid1, Prkd3, Prodh2, Prph, Prxl2b, Psma2, Psma4, Psma5, Psma6, Psmb3, Psmb4, Psmb7, Psmd13, Psme1, Psph, Ptgds, Pth2r, PTHR1, Pts, Pxmp2, Rab11fip3, Rab17, Ran, Ranbp9, Rbis,
Rbm8a, Rbp1, Retreg1, RGD1565157, Rhcg, Rhoc, Rida, Rmdn1, Rnaset2, Rnls, Rpl13a, Rpl29, Rpl32, Rpl35a, Rpl39, Rps10, Rps11, Rps15, Rps17, Rps20, Rps3a, Rps5, Rps7-ps20, Rpsa, RT1-Da,
RT1-DMb, S100a16, Samm50, Sar1b, Scoc, Sdhb, Selenof, Selenoh, Selenop, Sephs2, Sert1, Sesn1, Slc22a12, Slc25a4, Slc37a4, Slc7a7, Smad5, Smim26, Snrnp27, Sod1, Sorbs1, St3gal6, Stmn1, Stmp1, Sult1a1,
Sult1c2a, Tacr1, Tbca, Terf2ip, Tff3, Thnsl2, Timcc, Timm10, Timm10b, Timm8a1, Tmem11, Tmem14c, Tmem150a, Tmem208, Tmem256, Tmlhe, Tnfrsf9, Tollip, Tomm20, Tprkb, Trappc6a, Trappc8, Trim35, Trir, Tsku,
Tst, Ttc1, Txn1, Tyrobp, Ube2e2, Umod, Upb1, Uqcc2, Uqcrh, Use1, Usp5, Vangl1, Vps29, Vps51, Washc2c, Washc3, Wdr18, Wfdc2, Ybx1, Ybx3, Yipf1, Yrdc, Zfp469, Zfp638, Zfyve21

Down-regulated or lower (250):
Pmpca, Anapc5, Npm1, Rbm39, Slc25a30, Fyttd1, Pklr, Ctbp1, Vdac2, Ctsh, Glyatl2, Ubqln1, C1h19orf12, Col4a1, Atp6ap2, Psmd2, Mrfap1, Ctsl, Plbd2, Csrp1, Ndel1, Snx3, Tmem252, Tpm4, C13h1orf115,
Anpep, Nlgn2, Ak3, Tnc, Gclm, Cul3, Sumo3, Atp1b1, Hao2, Pole4, Coprs, Acta2, Pyroxd2, Dpp7, Gnb1, Slc3a1, Tsen34, Micos10, Cxxc5, Ndufb10, Slc22a1, Txnip, Snw1, Rpl23, Slc6a18,
Prr14l, Dcn, Il33, Akr1b1, Ip6k1, Klc1, Zc3h7b, Slco1a1, Acss2, Prss8, Tubb4b, RGD1561181, Acadm, Palm2akap2, Wbp2, Sf3b2, Ndufb11, Nlrp6, Tln1, Bkgd, Dio1, Osgin1, Tceal9, Pcca, Col4a5,
Aifm1, Ppfibp1, Flna, Tsc22d4, Stat3, Klf9, LOC120102456, Eif3h, Tspan3, Herpud1, Igfbp5, H1f0, Ankrd13c, Ppp1cb, Eps8, Hadh, Usf2, Itm2c, Pnrc1, Acy1, Hspa5, Gstt3, Ltbp4, Tgm2, Pgk1,
Glul, Rnasek, Inmt, Ddc, Cx3cl1, Zfp354a, Ppp2r1b, Pttg1ip, Epcam, Sypl1, Acsl4, Dus1l, Nptxr, Rraga, HIAT1, Klk1b3, Sparc, C17h6orf62-ps1, Adamts1, Tns1, Serf2, Ptpro, Pitpnb, Pxmp4, Nnt,
Atp5f1a, Nedd4, Tmed10, Ivns1abp, Clp1, Cdv3l1, Pccb, Tmed9, Cyp4a8, Acsm2, Ahcy, Furin, Rps19, Dlat, Slc25a10, Adora3, Mrpl32, Tcp1, Atp2b1, Fmo3, Plec, Glb1, Pcbp1, Slc25a3, Csde1,
Tsc22d1, Immt, Fbln5, Egln1, Cltc, Diaph1, Rpl6, Stard7, Coa5, Ccni, Nisch, Lamp1, Pnpla2, Ppp1r1a, Lmcd1, Nr1h4, Acox1, Thada, Tbce, Ddx6, Atp6v1a, Rnpep, Tpp1, Ctsd, Myh9,
Minpp1, Laptm4b, Uba2, Cops4, Chd4, Chmp5, Rnf5, Med25, Cd63, Ywhah, Serp1, P4hb, Slc4a4, Cnn3, Zfp36l1, Jade1, Mrpl16, Abhd14b, Akr7a3, Hnrnpa1, Atp1b3, Notch2, Anp32e, Sdcbp, Cept1,
Anxa1, Cxcl12, Cpd, Pnrc2, Clcnka, Etnk1, Gstp1, Mgll, Spp1, Map3k12, Cycs, Sptbn1, Hnrnpk, Fxyd2, Hspa8, Acly, Osbpl9, Plcg1, Sts, Lrpap1, RGD1564906, Cisd1, Dennd5a, Klf6, Isyna1,
Arhgef11, C1qbp, Dpp4, Lamp2, Churc1, Ptpn11, Pdia3, Slc38a2, Atrnl1, Dstn, Eif5, Rb1, Srsf5, Fh, Bri3, Rbbp7, Tpt1, Cryab, Ppp2cb, Hk1, Plpp3, Prkar2a, Dync1i2, Pah, Bckdk
